Genes Changed In R6/1 Mice Treated With AAV2/1-Elk-1 Vs AAV2/1-control GSE139847
Homo sapiens, Enrichr library HDSigDB Human 2021

Study: GSE139847
Set type: gene signatures collected for Huntington's disease research
Resource: https://www.hdinhd.org/

Genes (42):
AGT, ARHGAP36, BAIAP3, CALB2, CBLN1, COCH, CPNE7, DBP, DLK1, ECEL1, GABRQ, GPR101, GPX3, HAP1, HCRT, IRS4, LHX9, MAGEL2, MINAR2, NGB, NNAT, NPY2R, NR1D1, PEG10, PEG3,
PMCH, PMCHL1, PMCHL2, PRKCD, RASD1, RASGRF2, RESP18, RET, SHISA6, SHISAL1, SYNPO2, TMEM255A, TRH, VAT1, VWA5A, ZCCHC12, ZCCHC18
